AA-45-SU80_10uM
Homo sapiens, Harmonizome dataset NIBR DRUG-seq U2OS MoA Box Gene Expression Profiles

Dose=10uM, Phenylpiperazine (Novartis, 7096)

Link: https://pubchem.ncbi.nlm.nih.gov/compound/7096
Set type: drug perturbation
Association: gene-drug perturbation associations by differential expression of gene following drug perturbation
Measurement: gene expression by RNA-seq

Increased expression (6):
BLVRB ENAM EIF3K YWHAB LCE1C SRMS

Decreased expression (1):
FN1
